Resveratrol_NCI-H2347
Homo sapiens, Harmonizome dataset Tahoe Therapeutics Tahoe 100M Perturbation Atlas

Resveratrol perturbation in NCI-H2347 cell line (Tahoe Therapeutics)

Set type: drug perturbation
Association: gene-drug perturbation associations by differential expression of gene following drug perturbation
Measurement: gene expression by RNA-seq

Increased expression (100):
IGFBP3 TMSB4X TSC22D2 SAMD4A FTH1 HSP90AB1 PABPC1 GRB10 FTL LIMCH1 PCBP2 EIF1 RPL4 KRT8 ACTG1 CD109 HNRNPA1 ACBD3 P4HA1 FAM13A GBE1 MYL6 RPLP1 RPLP0 ARIH1
TMEM165 ARID4B KDM5B EEF2 EIF3A BZW1 KMT2C RPL35A PLOD2 RPS12 POLR2A TPM4 RPS8 STRN3 RPS20 YBX1 GFPT1 EIF4B EFNA5 RPL30 RB1CC1 CANX ITCH DTNA ABCA1
HLA-A HSPD1 PJA2 CERT1 RAB1A RPL37 AGAP1 RPS27 KDM2A HNRNPC GNPDA1 SEC31A KLHL24 ZNF207 VEGFA RLF VIM LDHA FBXO11 RPL27A SEC23A SF3B1 FBXL20 FNIP1 RAB6A
NPEPPS MCTP2 TNFRSF10D SMURF1 SRP54 RACK1 PAG1 ESYT2 HSP90B1 BLZF1 RPRD2 YWHAZ FOS ARF1 HBP1 MARK3 EIF4A2 RIOK3 ARL8B ATG14 MKRN1 RNASE3 EEF1G RAI14 PIK3C2A

Decreased expression (100):
HSPA5, DCBLD2, NDRG1, ITGA2, ASPH, ALCAM, PTMA, GAPDH, FN1, LAMC2, NAMPT, ZFP36L1, HMGA1, TMSB10, TOP2A, MT2A, PARP14, NUCKS1, TM4SF1, HNRNPA2B1, CALM2, STAT1, NFKB1, HNRNPH1, DSG2,
MKI67, CTNNB1, NR3C1, FNDC3B, LAMB3, EXT1, IFI27, EIF4G2, FHIT, NFKBIA, ADAR, ABTB2, ITGB1, HIF1A, ARHGAP5, AREG, TBL1XR1, MBNL1, LY6E, G0S2, ATP1B1, RNF213, PTP4A2, AHNAK, PRRC2C,
KLF6, ELF3, IFI6, SP100, GOLGA4, ELL2, DDX60L, CENPF, TACSTD2, CD46, ZSWIM6, WSB1, IFI44L, RPL32, KRT7, HIVEP2, SMC4, ANLN, HMGB2, IFI16, SETD5, CD2AP, NRIP1, TNIP1, RASA2,
NPM1, TXNRD1, PLSCR1, SEMA3A, GRAMD2B, PLEC, H1-0, CTNND1, RPS2, DSPP, SGMS2, UBE2E2, ECT2, NKTR, DST, RNF19A, NFAT5, ARHGAP29, MAP4, KIAA1217, CTTN, AFDN, IFIH1, TAF1D, TJP1
